Organism: Homo sapiens
Source: Enrichr library L1000 Kinase and GPCR Perturbations
Set type: genes differentially expressed after knockdown, knockout, mutation or overexpression of the named gene
Resource: https://clue.io/

Up-regulated or higher (300):
ACKR4, ACOT11, ACSM1, ADRB3, AFAP1, AFG2B, AIDA, ALDH7A1, ALOX5, ANKRD34C, ANP32A-IT1, AP3S2, ARHGAP26, ASMT, ATG12, ATG16L1, ATG5, ATP10B, ATP6V1G2, BDNF, CA11, CAMSAP1, CAPN6, CASP10, CATR1,
CCDC88C, CCZ1, CCZ1B, CD33, CDH13, CDK19, CDKL1, CDS2, CEP41, CERS4, CFAP45, CHAC1, CHMP3, CHRND, CLEC4E, CPQ, CPT2, CREB3, CROCC, CRTC3, CSNK1G1, CST5, CTAG2, CYP2E1, CYP39A1,
CYSLTR2, CYTIP, DCAF4, DCTN4, DDX42, DELEC1, DENND6B, DGKA, DKFZP434C153, DLGAP1, DMRT1, DMXL2, DNAH3, DNAH9, DNAJB6, DNASE2B, DNM3, DOP1B, DVL3, E4F1, ECI1, ELAC2, EPB41, EPB41L4A-DT, EPB41L5,
EPHA5, ERI2, ERICH1, ESPN, EVL, FABP6, FCGR2C, FGD1, FGF2, FGF22, FLJ20712, FUBP1, FUT2, GALNT3, GLP1R, GNAT2, GNB1L, GNG10, GNL1, GNPTAB, GOLGA1, GPR45, GPR63, GPT, GSN-AS1,
GSTCD, GSTM1, GTF3C4, GTPBP1, HCG4B, HCK, HCRTR2, HR44, HS3ST1, HSD3B2, HSPB3, IFNA1, IFNA16, IFNA7, IMP4, INHA, ITGAM, ITGAX, JHY, KAT7, KATNBL1, KCNJ2, KCNQ1, KIAA1654, KIF13A,
KIF17, KLF8, KLKB1, L3MBTL1, LINC01711, LOC100131825, LOC92249, LPCAT3, LSM14B, MAGEA4, MAGIX, MAP2K5, MAP9, MAPK1IP1L, MAPK8, MARCHF2, MB, MC5R, MCF2, MKNK1, MLXIP, MRPL2, MRPS11, MYO7A, NAP1L2,
NAXD, NHLH2, NKX3-1, NKX3-2, NLGN4X, NMBR, NOL3, NOS1, NOVA2, NOX3, NPIPB3, NPVF, NR4A2, NRIP2, NRXN1, NSG1, NSMAF, NUSAP1, ODR4, OGA, ONECUT1, OPLAH, OR10H1, OR1A2, OR7C1,
OR7E87P, ORC1, P2RX2, PBXIP1, PCDH1, PCDHGA8, PDE6B, PEX11A, PFKFB2, PID1, PILRA, PKD2, PKLR, PLA2G4A, PLCH1, PLD1, POGZ, POLQ, PPOX, PPP6C, PRDM9, PREP, PRKAB2, PRKD2, PRMT8,
PRO2964, PRPF3, PRRC2B, PSG11, PSKH1, PSMA1, PTTG3P, PWAR5, RAB40AL, RABGGTA, RAP2B, RBM17, RBMS2, RELB, RFPL3, RGS3, RHAG, RIC8A, RNASE1, RNF44, RPH3A, RPL23AP7, RPRM, RRH, RRS1,
SESN1, SH2D3C, SIGLEC1, SIRT5, SLC25A17, SLC25A30, SLC35E1, SLC4A5, SLC66A3, SMC4, SMG7, SMPX, SNX29, SOX2, SPATA7, SPTB, SRD5A2, SRPK1, STATH, STK17B, STX6, SUPT4H1, SURF1, SURF2, SYCP1,
SYN3, TACR1, TAPT1, TBX1, TBXT, TCEAL2, TCF20, TDRD12, TECTA, TET3, TGM4, THOC6, TM6SF1, TMEM238L, TONSL, TPST2, TRAPPC6A, TRHDE, TRIB3, TRIM15, TRMT61A, TTK, TUBBP5, ULK1, UMPS,
UNC45A, USP21, USP8, UTF1, VENTX, VN1R1, WT1-AS, ZBTB22, ZFAND1, ZFAND6, ZMAT4, ZMYND8, ZNF211, ZNF222, ZNF235, ZNF292, ZNF304, ZNF318, ZNF480, ZNF544, ZNF667, ZNF682, ZNF695, ZNF79, ZSCAN18

Down-regulated or lower (300):
A2M, AACS, ABCF3, ABI1, ACE, ACSL6, ADAMTS9, AFF4, AGAP1, ALLC, AMDHD2, AMZ2, ANKZF1, AP5S1, APEX1, APH1B, ARHGEF10, ARK2N, ART1, ASPA, ASTE1, ATF6B, ATG4B, ATP6V0E2, ATXN7L1,
B3GAT3, BACE2, BCHE, BOP1, BTBD18, BZW1, C3, CACNA1B, CAD, CASKIN2, CCDC51, CCT5, CDC25A, CDC7, CEBPB, CEMIP2, CENPA, CENPE, CHCHD2, CHMP7, CHPF, CHRNA6, CLCN6, CLK4, COASY,
COG7, COL17A1, COX17, CPLANE1, CRK, CRYBA1, CSK, CTNNBIP1, CTSB, CYP27A1, CYP2F1, CYP2U1, CYP4F12, DBP, DCAF7, DMTF1, DPH2, DPYSL2, DRD2, DUS1L, E2F2, ECE1, EFHD2, EFS, EGR1,
EHBP1, EIF4G3, EIF4H, ELL, EMC7, EML3, ENTPD2, ERCC1, ERP29, ESRRB, FAAP100, FAM149B1, FAM174C, FAM182B, FBXL8, FBXO24, FBXO41, FGF17, FMO1, FOXJ3, FOXL1, FOXN2, FTO, FZR1, GALK1,
GAMT, GFOD3P, GIPC1, GK2, GOLGA7, GPKOW, GPR137, GPR35, GPX4, GREB1L, GSG1, HACD1, HDAC6, HFE, HNRNPK, HS2ST1, INSL6, INTS15, ITCH, JADE2, JAKMIP2, JRK, JTB, KLF12, KRT18,
KRT23, L1TD1, LAMB1, LDLR, LEFTY2, LEPROTL1, LMO1, LMTK2, MAB21L4, MAP2K6, MAP3K2, MAP4K4, MAP7D1, MC1R, MCM3AP, MED16, MEGF9, MEX3D, MLST8, MNMIP1, MPL, MPV17, MT1H, MTERF4, MTMR12,
MTMR2, MUS81, MVP, MYD88, NADK, NCDN, NDRG4, NDUFB11, NIPA2, NKX2-8, NPAP1, NPR2, NPTX2, NSL1, NUP85, NXPE3, OLIG2, OR10C1, OR12D2, OTUD7B, PACS2, PAFAH1B2, PARP1, PAX9, PCBP4,
PFKL, PHOX2A, POLM, POLR3F, POLRMT, POM121L9P, PPARD, PPIA, PPIF, PPM1G, PRAF2, PRKCD, PRR14, PSMB5, PSMG1, PYCR3, R3HCC1, RBBP6, RBBP9, RBMXL2, RBP3, RCAN3, RHOBTB2, RHOT2, RITA1,
RNF185, RNF32, ROBO4, RORB, RPL23A, RPL36A, RPL41, RPLP0, RPN1, RPS14P3, RPS18, RPS24, SCAMP4, SCAP, SCN5A, SCNN1G, SDC1, SDF2, SDF4, SDHB, SEC61A2, SETD2, SGTA, SH2B1, SH2D2A,
SHMT1, SHPK, SIDT2, SIRT3, SLC16A8, SLC25A15, SLC35F6, SLC38A1, SLC38A12, SLC38A2, SLC67A2, SLC6A6, SLC9D1, SMAD5-AS1, SMG5, SMG6, SOX15, SPDL1, SPHK2, SPON2, SRPX, SRSF7, ST3GAL5, STAT2, STK11,
STK17A, STMN1, STUB1, SYMPK, TBC1D29P, TBC1D2B, TBC1D9B, TCF3, TEX261, TEX28, TGFBI, TICAM1, TIMP1, TMEM115, TMEM50A, TMEM94, TNFRSF10B, TNKS, TOP3A, TRAF4, TRAPPC12, TRIOBP, TSPAN3, TTC23, TUBA1A,
TUBG2, TUFM, UBA1, UBA3, UBAP1, UBE3C, UGT2B28, UIMC1, UQCR10, URM1, VAMP5, VEGFB, VPS11, VPS51, WDCP, YES1, ZBTB32, ZC3H3, ZCCHC24, ZDHHC24, ZDHHC6, ZNF142, ZNF277, ZNF302, ZNF460

Set: ITPR3 knockdown 96h HEPG2
